# daunorubicin-7507

Organism: Homo sapiens
Source: Harmonizome dataset CMAP Signatures of Differentially Expressed Genes for Small Molecules
Set type: small molecule perturbation
Association: gene-small molecule associations by differential expression of gene following small molecule perturbation
Measurement: gene expression by microarray

Increased expression (99):
SLC30A1, TLR5, MSX1, CHST7, BTG2, GADD45G, CDKN1A, AHNAK2, SLC6A8, GLS2, NPTX1, IL17RB, TMEM144, SLIT2, TMEM63A, RALGDS, CCN1, ZNF174, USB1, ALS2CL, SOCS1, LIMK2, HMOX1, MXD4, JAG1,
F8, DMPK, DPYSL4, WHRN, BACE1, GAS6, HLA-E, BBS7, TEX14, SOX9, PRKAB1, CYP1A1, TAP1, ATF3, HPX, PDE4A, INPP1, TMEM231, FOSL1, ZNF34, TNFRSF10B, ARC, TNFRSF10C, PBXIP1, ZNF79,
SUSD6, MIR22HG, EPHA2, UBXN1, GADD45A, SYNM, MAFB, PGF, AGBL5, GLS, TMEM158, LIF, BMP1, HBEGF, PAIP2B, RNF19B, EPHB3, MAP3K7, SOD2, ZNF821, SESN1, NHLH2, TRIM3, STAT5B, APPBP2,
FAS, TREX1, GLRX3, PDGFA, APLP1, ZNF324, SSTR4, ACTA2, KCNMB3, WAS, UBE3A, NYNRIN, HIC2, CD82, IFT27, ZNF654, PLEKHF1, ATP13A2, HPS1, GPR87, OLFML2A, TP53I3, AK1, RPL35A

Decreased expression (100):
- AARSD1 (alanyl-tRNA synthetase domain containing 1)
- ACKR3 (atypical chemokine receptor 3)
- AMIGO2 (adhesion molecule with Ig like domain 2)
- ASB13 (ankyrin repeat and SOCS box containing 13)
- ASPHD1 (aspartate beta-hydroxylase domain containing 1)
- ASPM (assembly factor for spindle microtubules)
- ATP11B (ATPase phospholipid transporting 11B (putative))
- BAK1 (BCL2 antagonist/killer 1)
- BCAR3 (BCAR3 adaptor protein, NSP family member)
- BCL9 (BCL9 transcription coactivator)
- BLM (BLM RecQ like helicase)
- BRINP3 (BMP/retinoic acid inducible neural specific 3)
- BUB1B (BUB1 mitotic checkpoint serine/threonine kinase B)
- C11orf71 (chromosome 11 open reading frame 71)
- C12orf43 (chromosome 12 open reading frame 43)
- C14orf132 (chromosome 14 open reading frame 132)
- CAMK1 (calcium/calmodulin dependent protein kinase I)
- CBR3 (carbonyl reductase 3)
- CDK20 (cyclin dependent kinase 20)
- CDK3 (cyclin dependent kinase 3)
- CENPE (centromere protein E)
- CEP192 (centrosomal protein 192)
- CHST10 (carbohydrate sulfotransferase 10)
- CNGB3 (cyclic nucleotide gated channel subunit beta 3)
- COMMD8 (COMM domain containing 8)
- CUTC (cutC copper transporter)
- DDX10 (DEAD-box helicase 10)
- DEF6 (DEF6 guanine nucleotide exchange factor)
- DFFB (DNA fragmentation factor subunit beta)
- DOCK1 (dedicator of cytokinesis 1)
- E2F8 (E2F transcription factor 8)
- EML4 (EMAP like 4)
- EXOC2 (exocyst complex component 2)
- EXOSC9 (exosome component 9)
- FAM30A (family with sequence similarity 30 member A)
- FAM86C1P (family with sequence similarity 86 member C1, pseudogene)
- FBXO31 (F-box protein 31)
- FKBP14 (FKBP prolyl isomerase 14)
- FZD4 (frizzled class receptor 4)
- GBP2 (guanylate binding protein 2)
- GPR19 (G protein-coupled receptor 19)
- H1-2 (H1.2 linker histone, cluster member)
- H1-3 (H1.3 linker histone, cluster member)
- H1-4 (H1.4 linker histone, cluster member)
- INTS13 (integrator complex subunit 13)
- JMJD1C (jumonji domain containing 1C)
- KIF13B (kinesin family member 13B)
- KIF14 (kinesin family member 14)
- KIF16B (kinesin family member 16B)
- KIZ (kizuna centrosomal protein)
- LENEP (lens epithelial protein)
- LMBR1L (limb development membrane protein 1 like)
- MAP9 (microtubule associated protein 9)
- MCM10 (minichromosome maintenance 10 replication initiation factor)
- MED7 (mediator complex subunit 7)
- MMACHC (metabolism of cobalamin associated C)
- MNS1 (meiosis specific nuclear structural 1)
- MPI (mannose phosphate isomerase)
- MTMR6 (myotubularin related protein 6)
- MUM1
- MYC (MYC proto-oncogene, bHLH transcription factor)
- NAV2 (neuron navigator 2)
- NDC80 (NDC80 kinetochore complex component)
- NEDD4 (NEDD4 E3 ubiquitin protein ligase)
- NLK (nemo like kinase)
- NOC3L (NOC3 like DNA replication regulator)
- NPY1R (neuropeptide Y receptor Y1)
- OPN3 (opsin 3)
- PAFAH1B2 (platelet activating factor acetylhydrolase 1b catalytic subunit 2)
- PCDHB3 (protocadherin beta 3)
- PFAS (phosphoribosylformylglycinamidine synthase)
- PLK1 (polo like kinase 1)
- POLI (DNA polymerase iota)
- PSKH1 (protein serine kinase H1)
- RAP1GAP2 (RAP1 GTPase activating protein 2)
- RMND1 (required for meiotic nuclear division 1 homolog)
- RNASEL (ribonuclease L)
- RPL13P5 (ribosomal protein L13 pseudogene 5)
- RPS6KA3 (ribosomal protein S6 kinase A3)
- RUFY2 (RUN and FYVE domain containing 2)
- SLC25A12 (solute carrier family 25 member 12)
- SLC29A2 (solute carrier family 29 member 2)
- SLC4A8 (solute carrier family 4 member 8)
- SLC6A14 (solute carrier family 6 member 14)
- SNRNP40 (small nuclear ribonucleoprotein U5 subunit 40)
- THNSL1 (threonine synthase like 1)
- THYN1 (thymocyte nuclear protein 1)
- TIMM9 (translocase of inner mitochondrial membrane 9)
- TIPIN (TIMELESS interacting protein)
- TRAF5 (TNF receptor associated factor 5)
- TTC17 (tetratricopeptide repeat domain 17)
- URB2 (URB2 ribosome biogenesis homolog)
- WDR7 (WD repeat domain 7)
- YEATS4 (YEATS domain containing 4)
- ZBTB3 (zinc finger and BTB domain containing 3)
- ZNF107 (zinc finger protein 107)
- ZNF165 (zinc finger protein 165)
- ZNF184 (zinc finger protein 184)
- ZNF271P (zinc finger protein 271, pseudogene)
- ZNF692 (zinc finger protein 692)
